Estrogen GSE31118 mcf7:12
Homo sapiens, Enrichr library MCF7 Perturbations from GEO

Study: GSE31118
Set type: genes differentially expressed in MCF7 cells after a perturbation
Resource: http://www.ncbi.nlm.nih.gov/geo/

Up-regulated or higher (290):
ABCA12, ABHD2, ADD3, AFG2A, ALDOC, ALPK1, ANAPC1P1, ANKH, ANKRD36, ANKRD36B, ANKRD36C, ANLN, ANP32E, ARHGAP11A, ARHGAP11B, ARHGAP24, ARHGAP36, ARL3, ARMCX6, ASPM, AURKA, BEX1, BORA, BUB1, BUB1B,
BYSL, C18orf54, C4orf46, C5orf34, CA8, CABYR, CALB1, CALCR, CAMK4, CCDC150, CCDC18, CCNF, CD200, CD44, CDC20, CDC25C, CDCA2, CDCA3, CDCA8, CDH26, CDK1, CDKN2C, CDKN3, CELSR2, CENPE,
CENPF, CENPW, CEP128, CEP135, CEP152, CEP55, CEP85, CEP97, CKAP2L, CNTRL, COL12A1, COQ3, CRYAB, CTSD, CXCL12, CYP1B1, CYP24A1, DDIAS, DDX10, DEPDC1, DEPTOR, DLEU1, DLGAP5, DSCAM, DTL,
EFTUD2, EGR3, EIF4H, ELOVL2, EME1, ERCC6L, ESCO2, ESPL1, FABP7, FAHD2B, FAM74A3, FANCB, FHL1, FKBP5, FLNB, FMN1, FRK, G2E3, GALNT4, GAS2L3, GEM, GINS4, GLA, GOLGA2P6, GPM6A,
GPRC5B, GPSM2, GPX8, GREB1, GRHL1, GRIK3, GRPR, HCK, HEG1, HERC5, HEY2, HLA-DRB6, HLA-J, HMGN2P20, HMMR, HYCC1, IL17RB, IL20, IQGAP3, ITGA2, JAK2, KAT6B, KCNK5, KIAA0586, KIF11,
KIF14, KIF15, KIF18A, KIF18B, KIF20A, KIF20B, KIF2C, KIF4A, KIF4B, KNL1, KNSTRN, LDHB, LHX4, LOC100129478, LOC100289084, LOC391764, LOC442028, LOC729317, LOC93622, LRIG1, LRRFIP2, MAD2L1, MAMLD1, MAN1A1, MAT1A,
MCM8, MEIOC, MGP, MICB, MIS18BP1, MNS1, MOBP, MRPL49, MSMB, MT1E, MTBP, MYB, MYBL1, NBPF4, NCAPD2, NCAPG, NDC80, NEFL, NEIL3, NEMP1, NHSL1, NIPAL1, NOC3L, NPY1R, NR5A2,
NRIP1, NRN1, NUF2, NUSAP1, OGFOD1, OR2T27, PBK, PCDH19, PCDHA5, PCDHA6, PCDHA7, PCDHB16, PCDHGA4, PCP4, PDIA3, PDLIM3, PDZK1, PEG10, PGR, PHGDH, PIMREG, PKIB, PLAC1, PLCH1, PLK1,
PLK4, PLP1, PPM1K, PRLR, PRR11, PRR13, PRSS1, PRSS23, PSG10P, PSRC1, QTRT2, RAB31, RACGAP1, RACGAP1P1, RAI14, RAPGEFL1, RBM24, RBMY1A3P, RERG, RFPL4AL1, RTN1, RUBCNL, RUMY2, RUVBL1, RUVBL2,
SERPINA3, SERPINB9, SERPINI1, SFXN2, SGK1, SGK3, SGO1, SGO2, SLC16A1, SLC26A2, SLC35E2B, SLC39A6, SLC39A8, SLC4A10, SLC7A11, SMPDL3B, SNAP25, SNORA40, SNORD25, SNORD27, SNORD49B, SPAG5, SPARCL1, SPATA31A6, SPDL1,
STARD4, STC1, STMN2, SUV39H1, SYNPO2, SYTL4, SYTL5, TAGLN3, TBC1D31, TENT5C, TET2, TFF1, THRB, THSD4, TICRR, TIFA, TIPARP, TMED8, TMEFF2, TMEM164, TMT1A, TOP2A, TPBG, TPX2, TRBV28,
TRIM59, TROAP, TSPAN5, TSPAN7, TTK, UGT2B15, VEPH1, VSNL1, VXN, ZBTB38, ZNF165, ZNF483, ZNF684, ZNF711, ZNF829

Down-regulated or lower (310):
AASS, ABCA1, ABCC3, ABCC5, ABCG1, ABLIM3, ACAA2, ACHE, ACKR3, ACOXL, ADCY5, ALCAM, AMTN, ANK3, ANKRD34B, ANOS1, ANTXR2, ANXA3, AQP3, ARHGAP12, ATP6V0A4, ATP8A1, ATP9A, BCAM, BCAS1,
BCL9L, BIK, BLNK, BMF, BMP7, BPIFA4P, BRWD1-AS1, BTG2, CAB39L, CACFD1, CAPN13, CATSPERB, CAV2, CCDC125, CCDC146, CCDC68, CCDC83, CCDC89, CCSER1, CD24, CDC50A, CDK6, CDKN2B, CDR1, CDYL2,
CEACAM6, CFAP206, CIDEB, CLDN1, CLEC2D, CLIP4, CLMN, CMYA5, COLEC12, CRABP2, CREBRF, CRISP3, CRISPLD2, CRY2, CSTA, CTNND2, CTSH, CTSL, CTSO, CXCR4, CYP1A1, CYP4V2, DAB2, DDIT4, DDX60,
DKFZP434E1119, DNAJC15, DOCK11, DOCK3, DPYD, DRAM1, ECH1, EDIL3, EFEMP1, EFHD1, EFNA1, EFNB2, EGR1, EHMT1, ELF3, ELF5, ENTPD1, ENTPD3, EPAS1, EPB41L4A, EPB41L5, EPHA4, ERBB2, ERBB4, ERP27,
FAM107B, FAM110B, FAM171B, FAM174B, FAM47E, FAT4, FBP1, FBXO32, FDPSP2, FER1L4, FERMT1, FRAS1, FUCA1, FUT9, GABBR2, GALNT10, GCNT4, GDF15, GDPD3, GOLGA8B, GPR160, GRAMD2B, GRB14, GRHL3, GRM4,
GS52, GSAP, GSTM4, H2BC12, HACD1, HAPLN1, HCAR1, HCAR2, HCAR3, HILPDA, HPS3, IER2, IER3, IFIT1, IFT20, IL1R1, IRF1, ITGB6, KDR, KIAA0513, KLHL24, KRT80, KRT81, KRTAP4-7, KRTAP5-AS1,
L1CAM, LDLRAD4, LHFPL2, LIMA1, LIMCH1, LIN7A, LINC00115, LINC00312, LIPH, LMO7, LOC100127886, LOC100128816, LOC100287721, LOC100288447, LOC100289349, LOC284379, LOC389607, LRRC37A16P, LRRN1, LUZP2, LXN, MAOA, MAP2, MARCKS, MCOLN3,
MGST1, MIR4435-2HG, MME, MPZL2, MSX2, MUC3A, MXD4, MYO1B, NBEA, NDRG1, NEDD4L, NELL2, NPAS3, NPNT, NQO1, NRP1, NT5E, NTN4, NUAK1, NXPH1, OPTN, OTUD1, OTULINL, P2RX2, PACS1,
PAQR7, PCSK6, PDE1A, PDGFC, PDLIM1, PGM5, PHLDA2, PLA2G10, PLA2R1, PLEKHM1P1, PMEPA1, POGLUT3, PPEF1, PPL, PRKG1, PRSS8, PSCA, PTMS, PTPRJ, PVALB, RAB27B, RAB32, RAB9A, RASEF, RFTN1,
RGS6, RHBDF1, RHOC, RMRP, RND1, RND3, RNF144B, RNU2-2, RNU4-1, RNY5, RPLP2, RPS27, RPS27L, RRAGD, RTL5, RWDD2A, S100A16, SALL4, SASH1, SAT1, SCCPDH, SEMA3E, SERPINB1, SGCG, SHISA2,
SLC17A5, SLC25A16, SLC30A4, SLC35D2, SLC9A1, SLIT1, SLIT2, SNAI2, SNORA50A, SNORD13, SNORD68, SPDYE6, SPDYE7P, SPIRE2, SPRY1, SPTLC3, ST3GAL1, STON1, STON1-GTF2A1L, STX3, SYTL2, TACC1, TACSTD2, TCEA3, TCP11L2,
TFPI, TGFB2, TGFB3, TIMP2, TLE1, TM4SF18, TMBIM1, TMC4, TMEM132A, TMEM135, TMEM150A, TMEM45B, TMEM88, TMPRSS2, TNFRSF11B, TNS3, TOM1L2, TP53INP1, TPK1, TSC22D3, TSTD1, UGT1A6, UNC13D, UPK1A, UPK2,
UPK3A, VAMP8, VGLL1, VTCN1, YPEL3, YPEL5, ZDHHC7, ZFP36L2, ZNF704, ZNF710
